Set: BRD-K51781482_IKK-3 Inhibitor IX_VCAP_6.0_h_6.0_um
Species: Homo sapiens
Database: Harmonizome dataset LINCS L1000 CMAP Signatures of Differentially Expressed Genes for Small Molecules
Set type: small molecule perturbation
Association: gene-small molecule associations by differential expression of gene following small molecule perturbation
Measurement: gene expression by L1000 assay

Increased expression (34):
TMEM47 SYNJ2 ZFAND5 CD36 1060P11.3 GPER1 NEAT1 TOX3 SELENOP CYB5A GHR GLRX CDH1 NEDD4L HSP90B1 PELI1 KLF4 TIMP3 SLC39A6 PPBP DMXL2 BEX3 HEBP2 CLIC4 ESRP1
PERP MTSS1 CDKN1A MAP7 THBS1 KLF6 HSD17B2 COBL DSC2

Decreased expression (21):
MT1E, MMP7, CRYBG1, MT1X, EFEMP1, CFI, CCL5, TGFB1I1, MT1F, MYH11, MT1G, CAV1, FBLN1, NMU, MDK, CSRP1, G6PD, MT1HL1, CCL20, CDC42EP3, MT1H
